# CPC008 VCAP 6H-ncgc00165208-01-10.0

Organism: Homo sapiens
Source: Enrichr library LINCS L1000 Chem Pert
Set type: genes differentially expressed after treatment with a drug or compound
Resource: https://clue.io/

Up-regulated or higher (86):
ACKR4, AIRIM, ALAS1, ALDOB, AMDHD2, ANGEL2, APLNR, APLP1, APMAP, APOA1, APOE, APPBP2, ARID1A, AURKA, BCL7C, BHMT2, C1orf116, C1QA, C1QB, CAPN9, CCND2, CDC14B, CDC42BPA, CFH, CHMP6,
CMPK1, COPZ2, DCLK1, DDX28, DDX52, DHRS12, DMTN, DPM2, DPM3, DYNLL1, DYRK2, EGFR, EI24, EIF2D, EIF4EBP2, ENPP1, EPOR, FBXL12, GGA2, GHR, GNAI3, GOLGA1, GYPA, H2BC4, HES1,
HLA-DMA, HLA-DRA, HMOX2, INKA2, ITGB3, LAMA3, LIG3, LINC01565, MAP3K4, MARCKS, NFIB, NOP16, NR2F6, ODR4, P4HA2, PDIA6, PKP3, PLXND1, PMPCA, PNLIPRP2, PNP, PRKCQ, PRX, RAD50, RASA1,
RETREG2, SKP1, SMYD3, SPAG7, ST3GAL6, STUM, SZRD1, TAF1A, WASHC3, WWC2, ZNF586

Down-regulated or lower (65):
NRIP3, GPR65, PKIG, MVB12B, AP3D1, DIMT1, IPPK, SHB, CTSE, CALU, CLIC3, FBXO11, COPB2, BPHL, STC1, ULK2, AKR7A3, PROS1, CROCCP3, CTF1, CNDP2, FTSJ1, BABAM2, EIF5A, TRAPPC6A,
KARS1, GPR161, ASAH1, HRH3, SMNDC1, ARHGAP33, C2orf68, AURKA, KANSL1L, DPP6, ZNF451, RGS10, HLA-DRA, TG, NPR2, CAD, PCM1, KCNK15, EPS8L2, UBE3C, RFX5, NPRL3, CROCC, TIMM9, DEFB1,
KRT8P12, NUP210, HBB, EIF3M, NRAS, LPGAT1, TAPBPL, PLA2G2E, MAP7D1, CACYBP, RBM6, BICD2, MACF1, ZNF10, CLEC7A
